Gene list: LJP005 MDAMB231 24H-nilotinib-3.33
Species: Homo sapiens
Database: Enrichr library LINCS L1000 Chem Pert
Set type: genes differentially expressed after treatment with a drug or compound
Resource: https://clue.io/

Up-regulated or higher (21):
ACKR3, AGL, AHNAK2, AKR1C1, APBB2, CYP2B7P, CYP4B1, GREB1, IFI27, MNDA, MTSS1, NEDD9, NIPSNAP1, NTS, NXN, PGC, PLEKHB1, RPS6KA2, SDC2, ST3GAL5, TMPRSS2

Down-regulated or lower (16):
LTF, POSTN, SLC5A6, STX1A, IGKC, ENC1, MMP1, HES1, SERPINE2, STC1, CD58, SMAGP, TJP2, LCN2, P2RX5, DEFB1
